Organism: Mus musculus
Source: Enrichr library Gene Perturbations from GEO
Set type: genes differentially expressed after knockdown, knockout, mutation or overexpression of the named gene
Resource: http://www.ncbi.nlm.nih.gov/geo/

Up-regulated or higher (476):
1110018F16Rik, 130004C03, 1500015A07Rik, 1700028J19Rik, 2310058N22Rik, 2610028L16Rik, 2810021J22Rik, 2810043O03Rik, 2900011L18Rik, 2900016J10Rik, 2900054C01Rik, 3110035C09Rik, 4632427E13Rik, 4833420G17Rik, 4930414N06Rik, 4930509E16Rik, 4930595D18Rik, 4933411E08Rik, 5730416O20RIK, 5830427D02RIK, 5830443J22Rik, 5830458C19Rik, 5830474E16Rik, 5930433N17Rik, 6030422H21Rik,
6030426L16Rik, 6430501K19Rik, 7030407O06Rik, 9230114K14Rik, 9530029O12Rik, A030001D16Rik, A030007N12Rik, A130010C12Rik, A130064L14RIK, A130078K24Rik, A430061O12Rik, A430102J17Rik, A430108E01RIK, A430108G06Rik, A930035D04Rik, AA409587, Abca13, Abca2, Abcc4, Abcg2, Abr, Acap2, Acbd5, Acot10, Acot9,
Adam9, Adgre1, Adrb2, ADSS, AI120166, AI131651, AI428301, Alb, Alg11, Amd1, Ankfy1, Ankrd28, Ankrd37, Ankrd49, Anxa4, Anxa5, Aplnr, Apoe, Appl1, Appl2, Arel1, Arf2, Arhgap11a, Arhgef3, Armcx1,
Arrdc3, Ascc3, Asnsd1, Atg10, Atm, Atp1b3, Atp8b4, AU044157, B230117O15Rik, B230214N19Rik, B230214O09Rik, B230337E12Rik, BB182297, BB212172, Bbs1, BC028454, BC028789, BC046401, Bhlhb9, Brix1, Bub1, Bzw1, C030046G05, C130034I24Rik, C130051F05Rik,
C130068B02Rik, C130081A10Rik, C1qc, C430003N24Rik, C79242, C79557, C80889, Capn2, Casp4, Casp8, Ccn2, Cd9, Cdc7, Cdk5rap1, Cenpe, Cenph, Cep295, Cetn3, Cfap97, Chi3l1, Chuk, Clec1b, Clec5a, Clk1, Clp1,
Clpx, Cnep1r1, Cog3, Copb1, Cpa3, Csf2rb, Csnk1g3, Cth, Ctla2a, Ctla2b, Ctse, Cul1, Cwc22, Cxcl3, Cxcl5, Ahrr, D030029J20Rik, D10Ertd709e, D130023J23RIK, D130084N16Rik, D230040A04Rik, D230044B12Rik, D3Ertd108e, D4Ertd76e, D530037H12Rik,
D5Wsu152e, D8Ertd56e, D930050J11, Dcaf12l1, Dcaf13, Ddx3y, Ddx50, Depdc1a, Dipk1a, Dmxl1, Dmxl2, Dnaaf4, Dnttip2, Dpy19l4, Dram2, Dubr, E030024N20Rik, E230008J23Rik, Echdc1, Efr3a, Eif2s3y, Emb, Emc2, Emp1, Epc2,
Erap1, Ermp1, Esco2, Etfa, Fam199x, Fam221a, Fas, Fbxl4, Fbxl5, Ferry3, Filip1l, Fnbp1l, Frmd4a, Fxr1, G3bp1, Galk2, Gapdh, Gbp7, Gcc2, Gem, Gm10482, Gm11847, Gm11944, Gm14326, Gm19313,
GM19491, GM19773, Gm19816, GM20034, Gm20274, GM20309, Gm2223, Gm2897, Gm3373, Gm4415, Gm5643, Gmps, Golga4, Gpat3, Gucy1b1, Gvin1, H2bc23, Hat1, Haus1, Hectd1, Hectd4, Hibch, Higd1a, Hk2, Hmgb3,
Hmgn3, Hnmt, Hnrnpm, Homer1, Hook1, Hsp90b1, Hspa4l, Hypk, Iars1, Ibtk, Ifi202b, Ifi204, Ifi211, Ifit2, Ift70a1, Ift70b, Igkv1-135, Igsf6, Ik, Il17ra, Il1r2, Il1rl1, Ino80c, Ints2, Ints6l,
Ipp, Iqch, Ireb2, Irgm2, Itfg1, Itgam, Junos, Katna1, Klhl2, Klhl23, Kntc1, Krcc1, L2hgdh, Lactb, Lgalsl, Lgmn, Lilrb4a, Lipo1, LOC100038947, LOC100502705, LOC106740, LOC552906, Lockd, Lonrf1, Lrif1,
Lrp4, Lrrk2, Lsg1, Ltv1, Luc7l2, Ly75, Ly86, Mad2l1, Man2a1, Manba, Maob, Map3k8, Mat2b, Mcm8, Mctp1, Memo1, Met, Mgam, Micu2, Mir1931, Mir22hg, Mirt1, Mix23, Mlf1, Mmaa,
Mmp8, Msh6, Mtbp, Psap, Mterf2, Mtmr6, Naip5, Ncapg, Nckap1, Ncoa2, Ncoa4-ps, Ndufs1, Neat1, Ngly1, Nifk, Ninl, Nlrc3, Nop58, Npm1, Nsmaf, Nuf2, Nup153, Oip5os1, Olfm4, P2ry13,
Padi4, Parl, Parpbp, Paxbp1, Pcmtd2, Pde5a, Pdia6, Pdss1, Pdzph1, Pex12, Pgcka1, Phtf2, Pik3c3, Pira2, Pkm, Pla2g4a, Pla2g7, Plek, Plrg1, Pnn, Poglut3, Ppp4r3b, Prg2, Prim1, Prkcq,
Prom1, Prps1, Psmd1, Pura, Pus10, Pus7, Rab33b, Rabggtb, Ranbp9, Rap1b, Rars1, Rb1cc1, Rbl2, Rbm38, Rbm48, Rev1, Rhag, Rlf, Rnase4, Rnd3, Rnf113a2, Rnf145, Rnf146, Rngtt, Rnls,
Rprm, Rraga, Samd9l, Sec16b, Sema4f, Serinc1, Serpinb2, Serpinb6a, Serpine2, Setd3, Spp1, Shcbp1, Sir2l1, Sirpb1a, Slc12a9, Slc16a3, Slc18a2, Slc20a1, Slc25a16, Slc25a46, Slc28a2, Slc30a5, Slc35d3, Slc36a4, Slc38a6,
Slc40a1, Slc67a2, Slc7a7, Slc9b2, Slfn4, Smarca2, Smc4, Smc6, Smg1, Smn1, Smpdl3a, Snord47, Snx14, Snx7, Sp3, Sppl2a, Srp54a, Stx12, Stx18, STXBP3A, Supt16, Swt1, Tardbp, Tbc1d19, Tbce,
Tcf7l2, Tcp1, Tdp2, Tdrd7, Thap2, Tigd2, Timm21, Tipin, Tjp1, Tmem45a2, Topbp1, Tph1, Trappc8, Treml4, Trf, Trim30a, Trmt10b, Tstd3, Ttr, Tuft1, Tug1, Ube2q2, Ubxn2a, Ufl1, Ufsp2,
Usp38, Utp20, Vbp1, Xlr4c, Xrcc5, Zc3h14, Zc3hav1l, Zc4h2, Zfp105, Zfp236, Zfp263, Zfp266, Zfp326, Zfp445, Zfp472, Zfp654, Zfp667, Zfp799, Zfp810, Zfp932, Zmym1, Zmym2, Znhit6, Zranb2, Zup1,
Zwilch

Down-regulated or lower (124):
1700120B22Rik, 2310068J16Rik, 3110009E18Rik, 3110045C21Rik, 4930425K24Rik, 4930473O22Rik, 4930568G15Rik, 4932437C15Rik, 4933434C23Rik, 5730411F24Rik, 5830408C22Rik, A730089K16Rik, A830021K08Rik, A930006K02Rik, AA517562, Abcb4, Ahsp, Aicda, Akr1c21, Alad, Arhgef38, AU015558, AU015836, AW050198, Bcl2l15,
Bex2, C030041B07Rik, C4bp, Card6, Chct1, Col16a1, Cyb561, D8Ertd107e, Depp1, Doc2a, Ear1, Eno1, Espn, Fgl1, Ficd, Fndc9, Fosb, Gas2l2, Gemin2, Glp1r, Gm13583, Gm13648, Gm14057, Gm17066, Gm19696,
Golga5, Golm2, Grik4, Gtf3c3, H3c15, H4c11, Higd1c, Hoxd4, Igf2bp1, Igkv6-14, Iqcf5, Irx5, Itih4, Klc3, Klhl30, Krt6b, Lrmda, Mc5r, Mcrip2, Mmp11, Msantd5f10, Mt4, Neurog2, Niban3, Nkpd1,
Nkx6-2, Pdia2, Pfkfb1, Pla1a, Plek2, Pls3, Poln, Polr1g, Ppm1n, Procr, Prox1os, Psors1c2, Ptgdr, Ptpn3, Rgcc, Rhox5, Rpl39l, Rsph3b, Rundc3b, Sdsl, Sfn, Slc2a9, Snord116, Snx33, Sox6os,
Spa17, Spred3, Sybu, Tab3, Tagln, Tcfl5, Tekt1, Tex22, Tfap2d, Tmbim1, Tmem14a, Tmsb15a, Tnfrsf25, Tnnc1, Trim10, Tusc1, Ubl7, Ucn, Vgf, Wnk4, Xpnpep3, Zbtb12, Zfp874a, Zfp90

Gene set: Pou4f1 KO mouse GSE19997 sample 2108
Study: GSE19997
